# idazoxan

Organism: Homo sapiens
Source: DSigDB
Evidence: expression signature from Connectivity Map microarrays

Up in MCF7 cells (1):
SLC7A11

Down in PC3 cells (1):
- YWHAE (tyrosine 3-monooxygenase/tryptophan 5-monooxygenase activation protein epsilon)

Up in PC3 cells (5):
- DSC2 (desmocollin 2)
- EEF1D (eukaryotic translation elongation factor 1 delta)
- HMOX1 (heme oxygenase 1)
- NUCKS1 (nuclear casein kinase and cyclin dependent kinase substrate 1)
- PGK1 (phosphoglycerate kinase 1)
